CA-68-KG29_1uM (part 2 of 2)
Homo sapiens, Harmonizome dataset NIBR DRUG-seq U2OS MoA Box Gene Expression Profiles

Dose=1uM, 1-[(1S)-1-(chloromethyl)-5-hydroxy-1,2-dihydrobenzo[e]indol-3-yl]hexan-1-one, covalent inhibitor of ALDH1A1 targeting ALDH1A1 (Novartis, 71769973)

Link: https://pubchem.ncbi.nlm.nih.gov/compound/71769973
Set type: drug perturbation
Association: gene-drug perturbation associations by differential expression of gene following drug perturbation
Measurement: gene expression by RNA-seq

Decreased expression, continued:
NSUN4, CHCHD5, VIRMA, ARFIP2, AFTPH, TFDP2, RCOR3, FRYL, ARHGEF18, ANLN, SNRNP70, TIPRL, NOTCH2NLC, TMEM167B, NOL6, RRAS2, CHURC1-FNTB, ZDHHC6, SMAGP, COG1, BCAS2, NLE1, ZNF250, APEX2, EIF2AK2,
NFKB2, HMG20A, STX16, RAB9A, GIT2, RCC1L, MCM10, ROCK1, SMAD6, TRIM7, RABEP1, COIL, RAB21, VPS37C, FAF2, TLE1, FANCE, RPAP1, POLRMT, MCM3AP, BNIP1, JARID2, ZSCAN18, HEATR1, SART3,
PLEKHG2, ERVK3-1, WDR41, TARBP2, ARHGAP10, RNASE12, CYTH3, NSFL1C, ZSCAN9, CTDSP1, KPNB1, DFFA, EXOSC2, MRPL50, GTF2B, FOXS1, SDR42E1, KIF2A, CALCOCO2, CTCF, NPRL2, DHX8, CDK11A, CORO2A, SAV1,
RGS19, KAT6A, OPTN, IST1, GAK, AIFM1, ARHGAP29, STXBP1, HNRNPLL, YARS2, TWIST2, FNTA, GSDMD, NCKIPSD, TRIP13, NTPCR, C19orf81, HENMT1, ZNF516, TICRR, KPNA1, RPUSD1, METTL5, TANGO2, SPOP,
ACTR8, SNX8, RSRC2, HNRNPAB, RAD51, GNAI1, CTNND1, TGFB2, AMIGO2, PWP2, MAGOHB, FNBP4, ZNF706, OXA1L, PDCD2L, NRF1, KLHL12, EGLN2, SNAPC2, GLS2, OBSL1, ZMIZ1, ARHGEF2, WDR19, GRB10,
DOK7, PSMD11, SCX, YJU2, PLEKHB2, TREX1, SERPINB1, MAPK1, FAM168A, PITPNA, DHDDS, EPHB2, GATAD2B, BDH1, ZNF622, SMARCA4, ING4, RFC5, AAMDC, G2E3, MRFAP1, DNAJC21, PPARA, PDCD6IP, CDC45,
COASY, ZC3H15, RPS6KA3, NGDN, ABLIM1, SHB, FANCF, CYTH1, LYPD1, GLI3, RITA1, DCAF13, NUMB, BOLA1, PIP5K1A, CSTF2T, NEDD9, CEBPG, EHD4, PYM1, STK24, BRD3OS, WASF2, RSBN1L, TCERG1,
YAF2, NVL, SLC43A3, IRF2BP2, QSER1, TSLIG2, WNT11, HYLS1, DBF4, ZFAND3, PRKRA, TBC1D31, RIMKLB, EEFSEC, PHLDA3, ASCC1, KCNN4, BLVRA, PTRHD1, MEAK7, RBL1, CHMP4B, FAM50A, RABGAP1, RAB24,
RAB8B, RAB11FIP4, RTKN2, TOM1, RIOX2, RPAP3, ETAA1, EXOC3, PSD3, USO1, MED19, CCDC134, PRKAA1, DEPDC5, DHX57, THUMPD2, ZXDB, MINDY3, KLHDC10, ABTB1, STARD4, CDAN1, BAIAP2, PAQR4, MEA1,
PLAA, SF3A2, MRPL18, PKP4, NLRP2B, ATG5, ZMYM3, AVL9, ARMH3, KBTBD4, MED7, SLC29A1, ARG2, AGFG1, CWC25, AKIRIN2, CRK, KAT14, SNRPD2, RNF115, PPP2CA, PALLD, CBL, MLLT1, TK2,
ZFP91, PPAN-P2RY11, PFKFB4, CTU2, STK32C, KRT15, RND3, RPL34, DCTN4, MAPRE2, WAPL, RERG, ACSS2, COMMD2, L1CAM, NR2C2AP, TERF2, ZBED5, ARID1B, GPRC5A, MPG, TBPL1, AK2, ASCC3, ZKSCAN5,
PYDC1, NOP53, CBFB, SH2B2, TXNDC11, EFTUD2, SLC31A1, SFMBT1, POLD4, CTIF, ZNF76, ANXA10, TRIOBP, DGCR2, CHORDC1, NFIB, DEPDC1B, ST3GAL1, NSD3, DNTTIP1, ETS1, PNMA6A, FBXW7, MAB21L4, CDT1,
PELO, THRAP3, SLC35E2B, BIN3, HSPA4, BORCS5, PDLIM2, CCT2, TXLNA, TRIO, RGPD8, SNAP47, POLR3A, MMS19, SEC13, CREB3L1, TNPO1, SFI1, TROAP, R3HDM1, NLN, MVB12A, STK17B, UBE2Z, ZNHIT3,
BRD7, VCP, RABL3, POLR1A, NAA40, MSH2, FOXD1, GOPC, CDK5RAP2, RBM15, SPRYD4, ZFPL1, SHMT1, SF3B5, RAD51D, SENP2, KAT7, KCNMB4, UPP1, VPS54, CKAP2, PSMC2, NAA60, AIFM2, ITPKA,
PWP1, ZNF384, DIS3L, EIF1AD, NAB2, EPC2, PIP4K2A, OPA3, BRCA1, HMOX1, UBE2O, CENPE, PEF1, POLR3K, PCID2, SETD1A, TAB2, EPC1, DEDD2, NDUFAF6, ICE1, ACOT2, DEPP1, ZNF138, DAB2,
DOLK, CHMP2B, FANCI, TUBGCP5, HDAC11, CPSF3, PPARG, MORF4L1, STYXL1, CCDC22, TBP, MFHAS1, AIMP1, IKBKB, BCAR1, MICALL1, UBE2D2, ANKRD17, STRA6, GEMIN5, SLC25A15, DLC1, ARSI, WDR70, CNPPD1,
KPNA6, GFM2, RBFOX2, NPEPPS, TUBA3C, WDR48, RANBP10, SLC7A6, UBE2I, SPC24, TLR4, PSTPIP2, NR6A1, PPP1R14C, GINS3, MB21D2, MEPCE, HMOX2, JAGN1, PREX1, CIAPIN1, HMGXB4, CHAC1, PEX16, GIGYF2,
RHOBTB3, PLK2, VPS33A, GNB1, ATXN2, TMEM165, ST3GAL2, BLM, MED14, PMPCB, GOSR2, TTC31, PRICKLE2, ZNF514, ZCCHC24, FARS2, ADGRD1, IPO11, POMP, BUD13, TBC1D1, PCM1, HSPBP1, TUBGCP3, NXT1,
TGFBRAP1, RIOX1, BICRA, RCC1, MRTO4, MTHFSD, HECW1, TAOK1, PRPF4, COA1, NDUFA9, CUL3, PPP1R8, WDR20, PPA1, CEP70, PLAC8, SAFB2, KHNYN, CDR2, ITSN2, OSBPL9, TNPO3, ECI2, ANAPC7,
HEMK1, KPNA3, TRIM3, CDK7, TUBB2B, ZYX, HYAL2, CUTC, LENG1, PLPP3, WDR25, SLC30A6, ZNF7, ODF2L, NUDT4, EPS15, C15orf61, MRPS25, BRF2, VAC14, MARK4, DCHS2, CDC23, NXPE3, RMP64,
TFB1M, MEF2A, MAP3K3, EPB41L5, SCLY, KIAA1671, PSMB7, ZNF83, RAB5A, RNF4, SMIM15, FIP1L1, USP25, TUBD1, ACOD1, CCNL2, PRRX2, PRKD1, ALG12, PCYT1A, PARN, EPOR, MPZL1, ZNF511, PHF5A,
DDX24, ISY1-RAB43, PSME3, ARL5B, TIMM29, EIF2B3, KLHDC8B, DDX6, DLGAP5, SNRPA1, BUB1, NDUFAF7, TTC5, FBXL3, ASF1A, MAF, TCF7L1, FKBP4, ADNP, CHEK2, PARL, NIFK, R3HCC1, NSMCE2, SLC35D2,
RAP2B, CNST, PCYT2, SETDB1, CREB3L4, PXMP2, FIGN, PDE6D, PLEKHG4B, BUB3, DIAPH3, POP5, SCAP, AGAP6, EPB41L4B, SLC25A32, CBLL1, PTPN9, DHRSX, SH3RF2, ABCE1, PLPP1, KATNAL1, TXNRD1, MFN1,
PSMD3, NUDT6, KXD1, ACTR1A, DPM2, PKMYT1, POLR2M, HILPDA, BCL7B, RAB33B, PDXDC1, MAP4, CWC15, ALG5, VKORC1L1, CCT3, ZNF787, ELP2, CLASP2, PILRA, STRIP1, DUSP18, ARID1A, LETM1, RBM25,
ANO6, SMNDC1, TBCCD1, NIPSNAP1, TACC1, ZNF549, DHODH, REPS1, NMT1, PRR5, ORMDL2, ARHGEF11, PGCKA1, METAP2, PATL1, HNRNPK, PTRH1, PDCL, TTLL4, EMC2, RABIF, RNF149, FNBP1L, ZNF248, MSANTD4,
CCDC93, GTF3C4, ZNF276, HNRNPU, CDK12, SHCBP1, MEX3A, TMEM250, GCLC, TIAM2, VPS18, NUP107, ELP5, SLC61A1, PIGC, SEMA4D, APPBP2, NUDT9, BMP7, UBR5, LCOR, TOP2B, TRAFD1, RPL23, GMEB2,
TPRA1, FNDC3B, HTD2, DEDD, ACCS, STAU2, GPHRA, PSMD10, PCNX1, ESYT2, CCT4, CEP55, GPBP1L1, PDP2, RPUSD4, RABGGTB, ZNF599, STARD10, TBCE, KIFC1, NFRKB, ADAR, PHTF2, POLR3H, ADAMTS6,
DMAC1, METTL16, ENTPD6, OSBPL11, RHNO1, RAB40C, CHCHD6, EP300, TP73, ALAD, DXO, CYTH2, PTDSS2, GTPBP4, CLASP1, SUZ12, MIGA2, RFC3, SMARCA5, TENM2, CDC42SE1, PANK4, PTPN1, KRT75, PLIN2,
IFRD1, TSR1, COG2, PLEK2, GATB, UBXN4, SATB2, ZNF528, SNX18, NUFIP2, CAMSAP1, SEC22A, USP36, CASC3, SEMA4B, PHAX, CARHSP1, RRP8, EDC4, AHI1, MAT2B, FKBP15, ASCC2, NINJ1, ZNF749,
MED20, DENND5B, ST7L, MAP3K7, ACOT4, PPP2R5B, AP5B1, C5orf24, SUN2, PPOX, TBK1, SLC15A4, PPP4R1, SMC5, DHX33, ARF6, LRPPRC, HTR1D, UBL3, SCYL1, ANKRD16, LAS1L, TRIP11, GOLGA4, ZNF487,
BRD8, FBXO3, SLC25A38, EIF4B, PSMB2, WDR62, ARMC8, RBBP6, MRTFA, JMJD6, STX18, BNC2, SNRNP35, PSMD5, PEX14, FLCN, FAR1, VAPB, ARL16, UBE2V2, PHF13, TNNT2, MTPAP, MDM4, ABHD10,
CNOT6, TMEM200C, PML, ADGRA3, ZMYND8, GP6, RTCA, STK10, SIRAL1, TMUB2, SESN2, TUBGCP2, MAPK6, SPAG5, FUBP1, PDE12, RMND5A, DDX18, RAP2A, CTDSPL2, SH2D5, WASHC5, CHAF1A, RAP1B, LRP6,
FUS, CLINT1, HMCES, PRXL2C, SMARCAD1, DYRK4, UBE2G1, C6orf89, MASTL, EGFL8, RECQL5, ERCC6, SLC71A1, AKAP1, ETNK1, ZBTB5, MAX, HACL2, ENDOD1, MAPRE1, TRMT61B, PSMD9, TGFB1I1, STIL, FASTKD4,
LIMD1, BPTF, TMCC1, APBB2, CASK, AP1S3, SLC38A10, PSMD6, MAK16, LYRM2, TBC1D10B, RBCK1, TARS2, RPEL1, FTO, FUT8, MTX2, NAF1, TMEM41B, CCDC71, DHX32, YBX2, PJA2, CCAR1, LARGE1,
AVEN, KIAA0319L, EHD1, ANKRD52, RAB6B, ACOT1, WASHC2A, ZFP62, PAAF1, YWHAG, PER3, ADAT1, KIF1B, UBE4B, URGCP, ZNF627, MAP3K6, RAP1A, TMEM214, CUL2, ZNF747, MND1, ASAP3, SMCO4, TSLIG3A,
UVRAG, INTS10, TEFM, SEL1L3, RELA, LONP1, ZNF343, ZC3H14, ZNF404, ATP11A, DCAF7, SLC2A6, TTI2, PSMD12, PBRM1, FN3KRP, RNF217, USP35, UQCC1, DIS3L2, TBC1D2, PYGL, CATSPER1, PPP2R5D, SPG21,
ARID4B, PPM1M, KAT5, DOCK1, SPNS1, PRAG1, TUBGCP4, ELAC1, RTN4R, NDFIP2, FBLIM1, USP37, CRNKL1, GPATCH11, SIL1, XPC, LMTK2, ZNF695, PMPCA, RBM26, ZNF146, ZC3HC1, MDN1, SMIM8, ABHD17B,
NLRX1, ZNF609, MAIP1, SIN3A, NEK7, DIPK1A, ANKRD13B, LDLRAP1, GBA2, ARHGEF12, PARP12, DCTPP1, ZNF496, PRKCH, BZW2, ZNF451, FAM222B, GTF3C3, CRYZL1, WNT5B, OSBPL5, RPGRIP1L, IRF3, MGMT, SERGEF,
LRP12, VRK3, STOML2, AJUBA, ACTR3, HR, MAP7D3, PIGM, STAMBP, SLK, CDK1, SESN3, HINFP, SMIM7, MRPS16, DHX38, MRPL30, COX19, ACVR1B, BICD1, TRAPPC2, ATIC, LRRC59, FAM3A, POMT1,
ZHX3, DNAJC30, E2F3, SPACA9, USP33, VLDLR, ARHGEF10, C1orf198, CLMB, NMNAT1, STAM2, POLE, DHX34, NDFIP1, SPTLC1, RALGAPB, AFF1, RAB23, CEP72, SSH1, CEP152, TEAD1, TSPYL5, SRP72, RBFOX3,
DEPDC1, PIGX, SLC35D4, GPRASP2, ABCB7, CEP78, PSMF1, PPCDC, RPL17-C18orf32, TBL1XR1, KAZN, UBL4A, PIK3C2A, HNRNPH2, LDLR, ADGRL2, DHX35, ZFR, RSPRY1, GPATCH4, CSNK1G1, FBXO28, ORMDL3, APH1B, FANCG,
ZNF26, RB1CC1, LPIN2, SPIDR, GALE, EHMT1, ABHD11, REST, SLMAP, LCTL, ARHGEF39, BTF3L4, CEP57, MLXIP, LCLAT1, VGLL2, ETV6, ACSL1, PLEKHJ1, AGPS, HDDC2, COG4, ZSCAN32, CTPS1, DNAJC8,
STOML1, RPL39L, INVS, SMAP1, TOP3B, ZNF260, PRRC2B, CCM2, RAD54L, EXOSC8, TRAF4, FAAP100, SRBD1, UBE3C, TRIM24, UBA3, RPS27L, MPP3, DCAF1, TULP4, BOLA2B, DUS3L, WDR36, TPGS1, UBA2,
EBNA1BP2, LRRC20, FEM1B, AKAP9, RNASEH2B, ABCF2, TEAD3, ESRRA, STK39, OCEL1, RAB20, SLC25A40, NCDN, CFDP1, DENND4C, EXTL2, ARHGEF10L, DUSP3, DMAP1, ANO2, MFAP1, AURKAIP1, HSD17B7, AGO3, KANSL2,
KMT5A, GNA12, EAPP, SLIRP, HERPUD2, REXO2, LYAR, ASB8, RELB, PTGES3, PLEKHA8, ZSWIM6, RTRAF, C1orf21, RAPGEF1, VPS39, SP2, ITGB4, PDE4DIP, SETD5, GTPBP3, ZFHX4, WDHD1, RTN4IP1, SMARCA2,
UTP6, NUDT16, LIN54, MIS18BP1, LYN, TASOR2, MMS22L, TRMT2A, EPS15L1, SLC35E3, EXOC2, ZFYVE1, FGF13, MYH10, SHARPIN, AGFG2, SF3B1, DSTYK, SDK1, VPS8, NUP205, BUD31, PCNT, DHX30, MED31,
RBM4B, ZDHHC5, RAB14, TIGD2, SOCS4, ASDURF, SLC12A9, NOL8, HNRNPDL, HMGB2, TTC39A, SPG7, PHF14, MRPL38, DCAF4, CANT1, IQSEC1, SPEG, PPP4R3A, RUNX1, MBLAC1, BOD1, DPM1, MTMR4, MAN1C1,
MTAP, IFT20, MRPL32, UTP15, NDUFS3, GTF3C2, YIPF5, DNAJC14, THEM6, TUBGCP6, VPS26C, BBS7, ZKSCAN2, ASPSCR1, IMPDH2, LHFPL2, ACBD6, UTP14A, ARHGAP32, MTF2, SFXN5, RIPOR2, RRAGC, SUCLA2, PTPRA,
IL7R, SLC25A10, MLF2, HSD17B4, NRDE2, NEK6, SERTAD2, INCENP, CCDC6, DCP1A, TTC9, RNF34, PANK3, SUPV3L1, FBXO44, DDX39A, RNF138, TBC1D9, GRAMD4, ACVR1, DARS2, NACC1, EYA3, COX10, MTFR2,
TWF2, FIZ1, PPP1R10, PLXNA1, MYO1B, MOB4, MCTS1, ARFIP1, WDR43, SH3BP5L, CLIP1, COMMD9, APBB1, TMEM186, MAP1B, TNKS2, LRCH3, SPACA6, THAP8, PHF6, VPS53, ATXN7L3B, MLPH, LEPROTL1, BRD2,
SYT12, MYO6, NOP58, SRGAP2C, ELMOD3, ASPM, DOLPP1, TLCD3A, ECHDC1, TNRC6B, EIF3B, CMTR1, DYM, RTF2, C11orf58, FIS1, CROT, USP15, RAP1GDS1, RAB18, C8orf88, ATF7, AP1M1, CUEDC1, CHD1,
STAT1, PPP1R12A, AP5S1, ZNF283, BARD1, AGAP4, USP21, ZNF500, FAM110A, ARHGAP19, MANBAL, NDUFAF5, DDAH2, WDR3, LRRC1, COQ5, GCN1, EZH1, MADD, TNFRSF12A, ATL2, CCDC107, BRD1, PARP4, GABRB3,
COPS5, TOP1, GPATCH2L, AP3B1, ZNF326, ZNF662, COA6, SLITRK5, BDNF, DPP3, NUDT13, ZNF704, ARRB1, MPLKIP, MDM2, NANP, RPH3AL, ZBTB45, GMPS, FANCD2, PRPF38A, STX3, GEMIN2, RMI2, CUL4B,
CASP7, PLCG1, TSEN34, HEATR3, YAE1, JRK, PAQR8, ZNRF2, PAX5, TCTA, TXNRD3, SRSF1, BRIP1, TBC1D4, STARD7, PKIG, PEAK1, RAD18, DCP1B, SLC1A5, THOP1, USP34, DPF2, ZNF668, ZNF394,
RAB3GAP2, DAB2IP, ZNF3, KNOP1, THRB, AGPAT4, FOXK1, B4GALNT1, COL27A1, AKIRIN1, CMC1, BLOC1S5, IFNGR1, NF1, C8orf82, ABI3, RETREG2, MGRN1, ZBTB3, TSC22D2, SHLD2, RBM17, CC2D1B, GOLPH3L, SRRD,
SWAP70, BRMS1L, ZMYM4, CENPI, RDH10, TOR1AIP1, INTS11, TMEM50B, CAMK4, LGALSL, EPB41, HSF2, CDKAL1, QTGAL, GCNT1, TMEM243, PRPF38B, SCD5, DEK, MUSK, VPS37A, CPEB1, MIURF, ITSN1, TAF3,
IL4R, PHF20L1, MRPL37, TENT4B, CIRBP, BCL11B, MYC, NFE2L2, POLDIP3, SEMA4C, DCUN1D4, DLGAP3, NMT2, CLOCK, TGIF2, ARL17B, SLC1A3, NAPG, SLC20A2, PHLPP2, STAT5B, CENPA, MRM2, CDC34, ITGB3BP,
TIAM1, HUNK, NAA15, PICK1, PIGB, ZNF644, NUP54, ALS2, PRR36, FAM110B, CMTM4, GSPT2, TOP3A, CORO7-PAM16, RERE, EXOC4, ATP5PO, KIF3A, HRCT1, CARMIL2, RPS7, PPP2R3C, USP38, RBL2, ZNF766,
KLF3, MFAP3L, PSMB9, BNIP2, ARIH1, JADE3, XRCC5, RHOT1, SAAL1, OTULINL, FRS2, MXI1, TECPR1, KSR1, SLC37A3, IGSF9, ERH, INO80B, UPF2, PDE7A, AEBP2, HEPN1, EXOG, TRABD2B, ACAP2,
C19orf44, LAMTOR1, ARFGAP2, VPS26B, FNBP1, DDX3X, NRIP1, ABHD15, AMOTL2, ALDH7A1, DDX54, NR2C2, ANKRD13D, REXO5, GTF2IRD1, TM9SF1, DUSP22, LIN7B, SLC1A4, CDCA7L, NPAS2, CDCA5, DMWD, ROBO3, SUSD6,
BATF3, SYTL4, ECD, RBM23, BLZF1, CPT2, DCTN5, KDM5C, C20orf96, SETX, ARL10, WBP4, ATP6V0A2, JMJD1C, KANSL3, CKLF-CMTM1, TAMM41, HIP1R, ZNF667, DHRS1, SYTL1, MYO18B, PPP1R9B, C19orf73, LBR,
HMX2, WDR89, TMEM127, SP140L, PPP4R2, THYN1, TNIP2, GTF2A1, SMYD5, PIAS3, TMEM18, NKTR, UBR7, SSH3, TEDC2, AKAP10, DNAJC7, DEMA1, RALGAPA2, AP3S2, RHOBTB1, SENP1, CEP95, RNGTT, LNP1,
CCDC152, TMEM92, C12orf43, MOB3A, RANBP9, MRTFB, SCRN2, SYT17, CLSTN1, MTFR1, MEIS1, NFIA, GART, ENKD1, DHX29, RNF185, EDRF1, HOXC6, ARL3, IL31RA, TRIM44, GMNN, RCL1, ARPIN-AP3S2, KBTBD2,
WNT5A, LSG1, SPRYD3, RGS9BP, TLE3, BMPR1A, ESPL1, RIOK1, LARS2, AGK, RAVER2, PAPOLG, EME1, ZBTB24, GDNF, PINK1, NUB1, TRMT10C, ATG14, B9D1, OSGEP, SGMS1, TBC1D23, BAZ1A, POLL,
RBM18, LRRC28, SND1, DRC10, IKBKG, TDRD3, GGA2, CRYBG2, ABHD5, HNRNPA1, PMS2, EIPR1, TP53BP2, NAE1, NUP133, ENOX2, MRPS2, BCL2L12, DLST, NFX1, ESD, USP30, PALM3, CCDC97, SF3B2,
DOHH, TMCO4, LINS1, GPHN, UGP2, BCL9, FZD9, RCHY1, KIAA1217, DPH6, HIBCH, CEBPD, DBNL, HSDL2, ANKS1A, SLC35F6, HSPH1, UBIAD1, ANKMY2, KDM4B, SERPINB8, SLC35F2, REPIN1, SNX24, RABEP2,
AARS2, PPRC1, ARHGEF3, HOXD11, TRAPPC11, RAD21, IKBKE, DERA, TAB1, PTPN3, UFSP2, SFT2D1, RAD51AP1, SENP3, DDX19A, TDP2, TMEM97, TGFBR2, JAZF1, PKIB, ERBB2, CBX3, NEK2, RUSC2, EIF2A,
DENND4A, ZMYM1, PPM1B, STN1, HHAT, INPP5J, SLCO3A1, RFC4, SPTLC2, PFDN4, PIP4P1, CAMK2D, SCML2, PFKFB2, TBC1D10A, SUCLG1, ADGRG1, FYN, CC2D1A, PPP1R11, FAM78B, THNSL2, RNF19A, TRIM27, MSH5,
GDI2, PIK3IP1, COQ3, ZMAT5, RASGEF1C, SNX7, PTPN2, NEO1, ADCK2, CLUH, CSNK1E, SLC27A5, NDE1, KIF18B, ZDHHC14, SGSM2, CHRNA4, SPAG7, IDE, TMEM39A, MCM4, ZNF280D, LAMTOR3, RNF169, GDAP2,
RASA3, ARHGEF17, SP3, SLC12A7, CFAP20, TMEM53, ZNF771, CBFA2T2, PDZD8, AKIP1, EHD3, METRNL, PITHD1, SUCO, CASP6, KLHL9, SETD3, ZNF606, MLXIPL, FASTKD2, PLK3, WHR1, NR1H2, FUZ, LMO1,
PAWR, ANKZF1, ADA, VAV2, TBC1D15, ZFYVE16, CEP89, PDGFC, STARD8, CYB561D1, TPD52L1, FYCO1, SPIN3, GTF2H1, MED21, GID8, SMARCAL1, ZC3H18, FOXO6, PUS1, GMPPB, CCDC66, CEP63, AKR1A1, ZNF672,
SPC25, PSMA3, DVL3, TRIM33, RGPD1, UBA5, TUBG1, FAXC, XPOT, PSMC6, ARHGAP21, HSPB2, ZSCAN29, MYD88, CNKSR3, SUN1, WNT6, MUC3B, PDPK1, CPTP, ZNF45, EXOC1, HMGCS1, LIF, THADA,
GINS1, ZC3H3, LEO1, ZNF311, SH3GLB1, KANK1, TENM3, HPS5, CECR2, CWC27, PLEKHA2, CLCN7, TRIP4, RBMS1, MUL1, MRPS22, TEX2, ZNF318, ZDHHC24, NDUFV2, VDAC2, RRAGD, USP19, ABI2, MCAT,
BTBD7, BMPR2, GYG1, RANGRF, NPIPA2, STRN, MAP3K2, ABHD6, NMD3, DENND3, ERC2, ACACA, PSIP1, TCP11L1, MYLK, POLM, INHBE, TMA16, USP1, LMBR1, EIF3F, ZDHHC11, STK38L, DBN1, GPR161,
HSPA9, TFPT, FAM161B, ELL, ARID3B, SRSF11, MCCC1, ZSCAN25, PFDN2, LLPH, IFT54, TNKS, SCCPDH, ACADS, ZBED2, ARL4A, NUP155, FANCL, FAAP24, RBM19, PRKCD, RELL2, HSPA12A, SSBP3, PITRM1,
DELE1, OGT, MAP2K4, OXSM, WDTC1, CASP9, EIF3A, PRRC2A, RCC2, ZBTB22, CPAP, MTCL1, ANXA3, CERS6, NOVA2, BLMH, NAA35, FLT3LG, MAP2K1, LARP4B, RNF145, OARD1, RDH14, PKN3, RLIM,
INPP1, SYF2, MYRF, NAGS, CERT1, PCDHB11, VEZT, DHX40, YEATS4, ACP6, MAGI3, DECR2, CDK5, GLRB, DHX37, IFNAR1, MSI2, PDCD7, TPTEP2-CSNK1E, APPL1, CFAP73, FAM204A, RALA, C5orf63, LARP4,
IMMT, PBK, LRRC37B, ULK4, CCNG2, NCOA7, FLYWCH2, PLAT, NAA10, TRIM4, WDR18, UTP20, TMEM87A, CLN6, PPP2R5A, NGLY1, PARG, ARFRP1, LUC7L2, ZNF761, PAPSS2, UTP25, ELOVL1, CDC42EP2, MYBBP1A,
KDM3B, TRMT6, WDR54, HECA, DLG1, MAD1L1, CNNM2, SNPH, APTX, ECT2, UBXN7, CLTCL1, LSM10, GPRIN1, TMEM161B, TCAIM, LIME1, LOXL3, NPM1, IFFO2, SMC3, ZNF561, HPS6, COPB2, TUT1,
ZNF189, BORA, UBE2W, RAB11FIP5, SLC49A4, ARTN, METTL8, DDI2, PTBP1, WDR73, KITLG, ALG1, CHST3, FAHD1, DIMT1, SMC6, ALDH6A1, CASP3, EHBP1, NUSAP1, FAM47E-STBD1, ELMO2, IGHMBP2, BRICD5, RIN1,
PRRC2C, HIVEP3, FOXP4, MORF4L2, SPIRE1, BCOR, SLC25A24, TTC4, ZNF526, ENAH, DPY30, DNAJB4, DTNB, ADAM10, MRPL10, DCAF6, ASAH2B, TTC21B, PUS10, GTF2IRD2B, MINPP1, NPM3, CAPRIN2, C9orf72, FAM53B,
CAMSAP3, CASKIN2, ESS2, PDLIM7, BRF1, ZNF566, CD2AP, RTKN, ZNF134, NDUFS7, SCO1, TYSND1, FBXO10, SYNGAP1, TTC8, ELAC2, SMIM44, DHRS13, PRRT3, KHK, CKAP2L, TANGO6, HMGN4, OTUB2, KLHL2,
METTL17, GPR162, USP5, SMAD1, YIPF6, FGF21, HMBOX1, PMF1-BGLAP, UBA6, CAMSAP2, NIPBL, TRIM23, STK11IP, SYNJ2, USP40, UNC13D, PUDP, UBP1, IDH3A, EEF1E1, SHOC1, PPM1A, ACVR2B, ZNF613, ZNF416,
ZNF547, METTL2A, RNF111, PLRG1, FXR1, TOX4, RASAL2, HSPA5, DPEP3, BBS9, GTF2H2, FBXO16, CLCN6, METTL14, LYRM4, SFPQ, TSC1, DDX17, CARD19, ZBTB8A, TMEM25, SDAD1, SNX4, TMEM94, THTPA,
MRPL13
